Set: QKI
Species: Homo sapiens
Database: Harmonizome dataset LINCS L1000 CMAP CRISPR Knockout Consensus Signatures
Description: QKI, KH domain containing, RNA binding. The protein encoded by this gene is an RNA-binding protein that regulates pre-mRNA splicing, export of mRNAs from the nucleus, protein translation, and mRNA stability. The encoded protein is involved in myelinization and oligodendrocyte differentiation and may play a role in schizophrenia. Multiple transcript variants encoding different isoforms have been found for this gene. [provided by RefSeq, Jul 2014] (NCBI Entrez Gene Database, 9444)
Link: https://ncbi.nlm.nih.gov/gene/9444
Set type: gene perturbation
Association: gene-gene associations by differential expression of gene A following perturbation of gene B
Measurement: gene expression by L1000 assay

Increased expression (250):
RPS4Y1, NFATC3, EIF1AY, DEFB1, SNCA, IFI27, BEX3, KRT1, BANK1, HOPX, ARG1, ATP6V1D, S100A7, TACSTD2, GSTP1, WDR7, CDH1, KDM5D, CA2, SPINK5, AQP3, PI3, KLK10, CSTA, LAMP3,
GNAI1, CYB5A, TNFSF10, ALOX5AP, PDZK1IP1, ESRP1, LY6D, DSG1, CPVL, KLF6, SERPINB4, GPR65, KLF4, GYPC, RHOF, ANXA3, SCNN1A, HBD, KLK6, KLK7, CITED2, CALML3, KLK11, HSPA2, TUBB2A,
CLDN10, TCTA, LORICRIN, SERPINB3, MYCL, FIS1, AHSP, HAL, PRPF4, RHCG, RNF167, PTK2, PDLIM2, FCER1A, SPRR1B, MAL, RETREG1, SLC2A1, KLK8, IFITM1, SPRR2B, SPRR1A, IMPA2, BBOX1, QDPR,
SLPI, GLO1, PAPSS2, RUNX3, CHAC1, TJP2, GALNT6, MAP7, XPO7, DLK1, ATOX1, SORD, BIRC3, POLR2I, DDX3Y, BLVRB, MSRB2, CD1C, KRT6A, ARPC1A, RAB38, LTF, PGAP4, KLK13, CAPG,
CSTB, LSM5, TSPAN8, ARHGEF10, SLC4A1, MUC5B, RND3, OGDHL, HBB, GLTP, COLEC11, AMDHD2, RPL36, MRS2, CCNB1IP1, SKAP2, GAL, GALNT3, MSMO1, ARID4A, ALAS2, KRT17, RBM47, OTULINL, GCA,
PLGRKT, RRAGA, TYRP1, GALC, CTSV, EMX2, CLCA2, AMPD3, SELL, HTATIP2, CST7, SKIC8, SEMA4D, TMEM176B, GM2A, NDUFA3, ENPP2, STOM, GLRX5, PERP, NSG1, SCEL, YIPF6, CHEK2, EPB42,
EDF1, COXFA4L2, CDH3, NKG7, CLCA4, KRT2, DSC1, IL6R, CTSC, ZNF274, AOC1, AMMECR1, FABP5, TARP, CYBA, LYRM4, TARBP1, MBL2, SMPDL3A, ATF3, SYNGR3, PON2, CYP1A1, EHF, MED6,
H2BC5, UCHL1, KRT10, ELOVL4, GUCY2C, XK, SH3YL1, CNN2, CLTB, CRCT1, POPDC3, IFITM3, USP9Y, TNIP1, SIAH2, KIFAP3, SLC18A2, CALML5, DEFB4A, TXN, FXYD3, MCL1, SERPINB8, PIGP, DDX11,
PITX3, MALL, SERPINE2, HCK, IRF8, JPT1, GNAQ, FXYD2, FMO1, CARMIL1, LAT2, CLEC4A, KLK5, TM9SF3, DDT, ABCG2, ACP5, GSTA4, SYNGR2, PRTN3, HSPA4L, MXI1, SNX11, IGFBP2, C11orf21,
NCALD, ITGAM, TXNL1, GOT1, BUD31, TMEM176A, RGS10, IFI44L, BCL2A1, C7, DAXX, PIP4K2A, PRDX6, VTI1B, RAB11FIP1, ACOT13, CCNG1, FGFR1, MLF1, MMP8, DPYS, CD59, WFDC1, P2RY14, S100A14

Decreased expression (250):
SSBP2, METRN, PCDH9, XIC, SPOCK1, POSTN, GOLGA8A, SMC1A, MGP, PCP4, FHL1, SPINK1, TIMP3, TMEM158, HS2ST1, PMP22, PRKCA, AMIGO2, SORBS1, SERPINA1, SYNM, ABCF1, TGFBI, AGAP1, SERPINA3,
GNG11, PIK3R1, VCAN, TNC, AGR2, MYO5C, CIAO3, POU2AF1, ZEB1, TGFB1I1, PLCB1, LAMB1, MMD, CHRDL1, SCRG1, SDC2, COMP, ROBO1, PDGFRA, APOB, G0S2, TARDBP, ALB, DHRS2, ZNF423,
LUC7L3, PNISR, AKAP8, DEFA5, VPS13C, FADS3, LMO3, SULF1, COL11A1, APOD, DPYD, MXRA5, LHFPL2, APOH, VTCN1, CNN3, FADS1, INPP5A, SCN3A, F3, REG1A, GRK5, OLFM4, ITPR3, PENK,
CYP1B1, ALDH1A3, SLC38A1, IGFBP5, DNMT3A, HNRNPR, SPTAN1, THBS1, FBLN1, PLOD2, MEIS2, PEG10, FUBP1, DDX3X, PSD3, SPTBN1, GNAS, AEBP1, ATP1A2, LGR5, EFEMP1, PBX3, GRIA2, CHST2, PDZRN3,
STK26, GBP2, ARHGEF40, TBX3, SLC35D1, GNA11, PDE4DIP, RIN2, ZMIZ1, PNN, SLC24A3, PAN2, SDC3, PPP1R3C, PDE4A, ACSL5, HNRNPA3, ADAM9, MSANTD2, REV3L, NID1, PHYH, NUDT11, KCNAB1, AGPAT5,
TCL1A, F13A1, SFRP4, ASPN, ZNF395, MYH11, GALNT10, SLC29A1, RRS1, TULP4, NPM3, LOXL2, COLEC12, CTSZ, ABCA1, RUBCNL, PTGIS, ZBTB18, ADIRF, MMP2, ALOX5, TRPS1, MMP7, PLAAT4, COL10A1,
TOP2B, GLS, DEFA6, SIRT3, SRC, TXLNA, CES1, LRP1, NPEPL1, ABCC1, PDE10A, SAP30, PDE8B, ANKRD36, RAD21, STAP2, AFP, RABEP2, HNRNPH1, LEF1, SOX11, PLN, WDR6, AGT, TXNIP,
NRGN, LCP1, SGSM2, SCG5, CARD10, MICALL2, CHD4, SREK1, SYNE3, CEMIP, LUC7L, CROCCP2, RSRP1, QKI, TPM2, PFKFB3, RANBP2, SLIT2, ATP2A2, ASPH, MN1, LRP4, SORBS2, KRT7, PRRC2C,
LDLRAD4, EMP1, NAA40, NBPF10, AXL, ARHGAP32, PLA2G2A, DACT1, WIF1, THUMPD1, HNRNPA2B1, COL9A3, COL6A1, NACC2, SRSF4, MYBL1, TLN1, NINJ1, CHI3L1, GPX2, MAN2C1, DVL3, TRAF5, PLPPR1, EIF6,
AHSG, TNIK, DACH1, HEPH, DES, ANKRD10, ACADVL, DDX17, NEAT1, ID1, TRPM4, USP22, RAG1, IFT81, DGKD, HMGB1, FAM168A, PTN, PLK1, NKTR, ORM1, USP7, RERE, TMEM47, DGKA
